Gene list: Belumosudil (mesylate)_LS 180
Species: Homo sapiens
Database: Harmonizome dataset Tahoe Therapeutics Tahoe 100M Perturbation Atlas
Description: Belumosudil (mesylate) perturbation in LS 180 cell line (Tahoe Therapeutics)
Set type: drug perturbation
Association: gene-drug perturbation associations by differential expression of gene following drug perturbation
Measurement: gene expression by RNA-seq

Increased expression (100):
HSP90AA1, SLC12A2, PTMA, MUC6, ALCAM, LOC102724023, ATP1B1, AFF1, EXT1, MYO1E, FTL, MARCHF3, SVIL, MBNL1, PTPRK, SYNE2, PITPNC1, LMO7, IFIT2, LGALS3, FOSB, RPS8, EGFR, NFAT5, LGR4,
TGFBR3, SOX4, CRIM1, MT2A, UBC, MUC5AC, RPL21, ZSWIM6, POTEF, TUBA1B, SLC5A3, CRY1, KTN1, PFN1, PPP3CA, UNC13B, CALM1, MT1X, WHRN, GAREM1, LMNA, PDE4D, BMP4, MRPS6, SIK3,
RPL18, TBC1D8, RPS6, PRG2, PPP1R15A, DNAJA1, PSMA7, CYSTM1, SGMS2, SPTAN1, ANXA1, ENO2, PCDH9, CATSPERB, TMC5, RPL4, EPHB2, HSPH1, PRDX2, HMGB1, MYL6, AKAP13, IFI27, TOM1L2, FOS,
SLC1A1, RNF217, SRRM1, VCAN, JUN, CENPF, DSTN, CLOCK, SH3BGRL3, HDGF, DDX60, MUC5B, DIAPH1, SLC35F3, HIVEP2, SPATA13, EMP1, AKAP12, TOP2A, B2M, RORA, S100A6, GREB1L, WEE1, PTPRB

Decreased expression (100):
HSPA5 HSP90B1 MDM2 SLC7A11 NDRG1 ANXA2 RNF43 GPRC5A TNFRSF10B GOLGA4 ZFAND3 CEMIP EREG GFPT1 FAM13A TNS4 S100P GAPDH KDM3A OGA RBM39 FAT1 MON2 GPHN CANX
GARS1 GDF15 SCD FLNB PRSS3 SLCO1B3 HDLBP NCOR1 ANKRD11 BTBD9 MED13L HSD17B12 AGR2 IARS1 FBXW7 MBNL2 TNKS CADPS CALR COG5 FNDC3B ARFGEF2 SPTBN1 ACTN4 KDM7A
SEC31A CD46 PRAG1 ONECUT3 PAN3 RAB3GAP1 KLF3 PRELID2 GSK3B ZMYM2 DERA PUM2 PGK1 TM9SF3 USP3 MBD5 ESRP1 MARCHF6 BIRC6 RAB1A AP3B1 TPT1 PCCA SEL1L NF1
CDC42BPA PNISR NFIA ARHGAP32 ATXN1 PLAUR TMSB10 PPP2R2A RNF145 EEF2 KRT8 LOC112694756 EIF1 SLC25A36 YWHAZ COPB2 KMT2C PIK3C2A ITGB1 TFRC TBL1XR1 ITGB4 NBAS DSCAM LDHA
